# oxolinic acid-2103

Organism: Homo sapiens
Source: Harmonizome dataset CMAP Signatures of Differentially Expressed Genes for Small Molecules
Set type: small molecule perturbation
Association: gene-small molecule associations by differential expression of gene following small molecule perturbation
Measurement: gene expression by microarray

Increased expression (99):
- OAS1 (2'-5'-oligoadenylate synthetase 1)
- HLCS (holocarboxylase synthetase)
- HSD17B6 (hydroxysteroid 17-beta dehydrogenase 6)
- SENP6 (SUMO specific peptidase 6)
- SCN8A (sodium voltage-gated channel alpha subunit 8)
- ARID1A (AT-rich interaction domain 1A)
- GAREM1 (GRB2 associated regulator of MAPK1 subtype 1)
- LDB1 (LIM domain binding 1)
- TCN1 (transcobalamin 1)
- PSMB1 (proteasome 20S subunit beta 1)
- DSC1 (desmocollin 1)
- KDM5A (lysine demethylase 5A)
- CPS1 (carbamoyl-phosphate synthase 1)
- FBXW7 (F-box and WD repeat domain containing 7)
- GLYR1 (glyoxylate reductase 1 homolog)
- RPL10 (ribosomal protein L10)
- ASTN2 (astrotactin 2)
- ZHX3 (zinc fingers and homeoboxes 3)
- ANKRD12 (ankyrin repeat domain 12)
- SLITRK5 (SLIT and NTRK like family member 5)
- JUND (JunD proto-oncogene, AP-1 transcription factor subunit)
- GTF3C5 (general transcription factor IIIC subunit 5)
- VASP (vasodilator stimulated phosphoprotein)
- JHY (junctional cadherin complex regulator)
- CALD1 (caldesmon 1)
- ACTN4 (actinin alpha 4)
- ITGA2 (integrin subunit alpha 2)
- HPS1 (HPS1 biogenesis of lysosomal organelles complex 3 subunit 1)
- MAP3K12 (mitogen-activated protein kinase kinase kinase 12)
- PARVA (parvin alpha)
- INPP4A (inositol polyphosphate-4-phosphatase type I A)
- RPS4Y1 (ribosomal protein S4 Y-linked 1)
- PF4 (platelet factor 4)
- SOBP (sine oculis binding protein homolog)
- ZFR (zinc finger RNA binding protein)
- SLC2A8 (solute carrier family 2 member 8)
- MMP16 (matrix metallopeptidase 16)
- MYO7A (myosin VIIA)
- IQCE (IQ motif containing E)
- PDAP1 (PDGFA associated protein 1)
- PPP2R3A (protein phosphatase 2 regulatory subunit B''alpha)
- XPNPEP3 (X-prolyl aminopeptidase 3)
- TLE4 (TLE family member 4, transcriptional corepressor)
- NFAT5 (nuclear factor of activated T cells 5)
- LARGE1 (LARGE xylosyl- and glucuronyltransferase 1)
- BCL2L11 (BCL2 like 11)
- BAZ1B (bromodomain adjacent to zinc finger domain 1B)
- ZC2HC1C (zinc finger C2HC-type containing 1C)
- LRP3 (LDL receptor related protein 3)
- FNDC4 (fibronectin type III domain containing 4)
- RBM3 (RNA binding motif protein 3)
- PAK3 (p21 (RAC1) activated kinase 3)
- ZFX (zinc finger protein X-linked)
- INO80B (INO80 complex subunit B)
- PALMD (palmdelphin)
- ABCD4 (ATP binding cassette subfamily D member 4)
- ABL2 (ABL proto-oncogene 2, non-receptor tyrosine kinase)
- FOXA2 (forkhead box A2)
- TGFBRAP1 (transforming growth factor beta receptor associated protein 1)
- LEF1 (lymphoid enhancer binding factor 1)
- PLXNC1 (plexin C1)
- JCAD (junctional cadherin 5 associated)
- CYP4F2 (cytochrome P450 family 4 subfamily F member 2)
- REST (RE1 silencing transcription factor)
- MBD2 (methyl-CpG binding domain protein 2)
- ATXN3 (ataxin 3)
- CASP2 (caspase 2)
- HOXA11 (homeobox A11)
- KLF3 (KLF transcription factor 3)
- YIPF4 (Yip1 domain family member 4)
- ZBTB22 (zinc finger and BTB domain containing 22)
- METTL5 (methyltransferase 5, N6-adenosine)
- BAX (BCL2 associated X, apoptosis regulator)
- GLE1 (GLE1 RNA export mediator)
- LTC4S (leukotriene C4 synthase)
- BUB1 (BUB1 mitotic checkpoint serine/threonine kinase)
- MCC (MCC regulator of Wnt signaling pathway)
- MMP14 (matrix metallopeptidase 14)
- PCNX1 (pecanex 1)
- NUDT6 (nudix hydrolase 6)
- NR4A2 (nuclear receptor subfamily 4 group A member 2)
- HOXC10 (homeobox C10)
- RNF2 (ring finger protein 2)
- RAB31 (RAB31, member RAS oncogene family)
- DAPK3 (death associated protein kinase 3)
- ABCB9 (ATP binding cassette subfamily B member 9)
- TAT (tyrosine aminotransferase)
- ADAP2 (ArfGAP with dual PH domains 2)
- RARS1 (arginyl-tRNA synthetase 1)
- THRAP3 (thyroid hormone receptor associated protein 3)
- CLEC4A (C-type lectin domain family 4 member A)
- LYPD3 (LY6/PLAUR domain containing 3)
- ZMIZ2 (zinc finger MIZ-type containing 2)
- MUC3B (mucin 3B, cell surface associated)
- ATP7A (ATPase copper transporting alpha)
- RGS10 (regulator of G protein signaling 10)
- AP2B1 (adaptor related protein complex 2 subunit beta 1)
- NIPAL2 (NIPA like domain containing 2)
- ANKMY1 (ankyrin repeat and MYND domain containing 1)

Decreased expression (100):
- ABCA3 (ATP binding cassette subfamily A member 3)
- ABHD17B (abhydrolase domain containing 17B, depalmitoylase)
- ACTG2 (actin gamma 2, smooth muscle)
- ACTMAP (actin maturation protease)
- AEN (apoptosis enhancing nuclease)
- ALS2CL (ALS2 C-terminal like)
- ANXA2P3 (annexin A2 pseudogene 3)
- AOPEP (aminopeptidase O (putative))
- APBB3 (amyloid beta precursor protein binding family B member 3)
- ARHGAP45 (Rho GTPase activating protein 45)
- ARHGEF16 (Rho guanine nucleotide exchange factor 16)
- ARL14 (ARF like GTPase 14)
- ATF7IP2 (activating transcription factor 7 interacting protein 2)
- ATP8B1 (ATPase phospholipid transporting 8B1)
- B3GALT4 (beta-1,3-galactosyltransferase 4)
- BDH1 (3-hydroxybutyrate dehydrogenase 1)
- CA5BP1 (carbonic anhydrase 5B pseudogene 1)
- CABIN1 (calcineurin binding protein 1)
- CAMTA2 (calmodulin binding transcription activator 2)
- CATSPERZ (catsper channel auxiliary subunit zeta)
- CHKB (choline kinase beta)
- CLASRP (CLK4 associating serine/arginine rich protein)
- CLCN5 (Cl-/H+ antiporter 5)
- CLEC2B (C-type lectin domain family 2 member B)
- CYP1A1 (cytochrome P450 family 1 subfamily A member 1)
- DEAF1 (DEAF1 transcription factor)
- EFNA3 (ephrin A3)
- EPHB6 (EPH receptor B6)
- ESM1 (endothelial cell specific molecule 1)
- FAM184A (family with sequence similarity 184 member A)
- FAM53B (family with sequence similarity 53 member B)
- FBXL7 (F-box and leucine rich repeat protein 7)
- GJC1 (gap junction protein gamma 1)
- GOLGA8B (golgin A8 family member B)
- GSDMD (gasdermin D)
- GSR (glutathione-disulfide reductase)
- HYI (hydroxypyruvate isomerase (putative))
- IFT56 (intraflagellar transport 56)
- IL17RA (interleukin 17 receptor A)
- IREB2 (iron responsive element binding protein 2)
- IRF2 (interferon regulatory factor 2)
- KATNIP (katanin interacting protein)
- KIAA0894
- KIAA1549L (KIAA1549 like)
- LMBR1L (limb development membrane protein 1 like)
- LRRC61 (leucine rich repeat containing 61)
- MAGEA6 (MAGE family member A6)
- MPP3 (MAGUK p55 scaffold protein 3)
- NECTIN2 (nectin cell adhesion molecule 2)
- ODF2 (outer dense fiber of sperm tails 2)
- OLFML3 (olfactomedin like 3)
- OVGP1 (oviductal glycoprotein 1)
- P3H4 (prolyl 3-hydroxylase family member 4 (inactive))
- PARD6A (par-6 family cell polarity regulator alpha)
- PARM1 (prostate androgen-regulated mucin-like protein 1)
- PCYT2 (phosphate cytidylyltransferase 2, ethanolamine)
- PDLIM2 (PDZ and LIM domain 2)
- PIGZ (phosphatidylinositol glycan anchor biosynthesis class Z (Gwada blood group))
- PLEKHO2 (pleckstrin homology domain containing O2)
- PLXNA3 (plexin A3)
- PPP1R3C (protein phosphatase 1 regulatory subunit 3C)
- PRAME (PRAME nuclear receptor transcriptional regulator)
- PRR15L (proline rich 15 like)
- PTPN9 (protein tyrosine phosphatase non-receptor type 9)
- RAB33B (RAB33B, member RAS oncogene family)
- RANBP17 (RAN binding protein 17)
- RFX7 (regulatory factor X7)
- RGP1 (RGP1 partner of RAB6A GEF complex)
- RIN1 (Ras and Rab interactor 1)
- SAMD9 (sterile alpha motif domain containing 9)
- SETD6 (SET domain containing 6, protein lysine methyltransferase)
- SHPK (sedoheptulokinase)
- SHROOM2 (shroom family member 2)
- SLC20A2 (solute carrier family 20 member 2)
- SLC43A1 (solute carrier family 43 member 1)
- SLC46A3 (solute carrier family 46 member 3)
- SLC75A1 (solute carrier family 75 member 1)
- SPEG (striated muscle enriched protein kinase)
- ST6GALNAC4 (ST6 N-acetylgalactosaminide alpha-2,6-sialyltransferase 4)
- STAG3 (STAG3 cohesin complex component)
- STAG3L1 (STAG3 cohesin complex component like 1 (pseudogene))
- STBD1 (starch binding domain 1)
- STK16 (serine/threonine kinase 16)
- TAF15 (TATA-box binding protein associated factor 15)
- TBC1D19 (TBC1 domain family member 19)
- TH (tyrosine hydroxylase)
- THBS3 (thrombospondin 3)
- TIMM50 (translocase of inner mitochondrial membrane 50)
- TMEM183A (transmembrane protein 183A)
- TRIM45 (tripartite motif containing 45)
- TRMU (tRNA mitochondrial 2-thiouridylase)
- TRPC4AP (transient receptor potential cation channel subfamily C member 4 associated protein)
- USP36 (ubiquitin specific peptidase 36)
- ZBED8 (zinc finger BED-type containing 8)
- ZBTB25 (zinc finger and BTB domain containing 25)
- ZDHHC14 (zDHHC palmitoyltransferase 14)
- ZNF16 (zinc finger protein 16)
- ZNF189 (zinc finger protein 189)
- ZNF324 (zinc finger protein 324)
- ZNF862 (zinc finger protein 862)
